# lymecycline-3514

Organism: Homo sapiens
Source: Harmonizome dataset CMAP Signatures of Differentially Expressed Genes for Small Molecules
Set type: small molecule perturbation
Association: gene-small molecule associations by differential expression of gene following small molecule perturbation
Measurement: gene expression by microarray

Increased expression (99):
- IL11 (interleukin 11)
- ALDH3B1 (aldehyde dehydrogenase 3 family member B1)
- GLS (glutaminase)
- ENTPD4 (ectonucleoside triphosphate diphosphohydrolase 4)
- CFHR4 (complement factor H related 4)
- CARTPT (CART prepropeptide)
- PMAIP1 (phorbol-12-myristate-13-acetate-induced protein 1)
- IGLJ3 (immunoglobulin lambda joining 3)
- CD8A (CD8 subunit alpha)
- GPR3 (G protein-coupled receptor 3)
- COL16A1 (collagen type XVI alpha 1 chain)
- HP (haptoglobin)
- GJA9 (gap junction protein alpha 9)
- BMP1 (bone morphogenetic protein 1)
- ITM2C (integral membrane protein 2C)
- AMACR (alpha-methylacyl-CoA racemase)
- MXD4 (MAX dimerization protein 4)
- LPAR4 (lysophosphatidic acid receptor 4)
- MX2 (MX dynamin like GTPase 2)
- NEUROG1 (neurogenin 1)
- AIF1 (allograft inflammatory factor 1)
- TMPRSS15 (transmembrane serine protease 15)
- ELAPOR1 (endosome-lysosome associated apoptosis and autophagy regulator 1)
- CYP3A5 (cytochrome P450 family 3 subfamily A member 5)
- KIFC3 (kinesin family member C3)
- BTN2A2 (butyrophilin subfamily 2 member A2)
- EDAR (ectodysplasin A receptor)
- PRR5 (proline rich 5)
- H6PD (hexose-6-phosphate dehydrogenase/glucose 1-dehydrogenase)
- FRY (FRY microtubule binding protein)
- NDOR1 (NADPH dependent diflavin oxidoreductase 1)
- TGFB1 (transforming growth factor beta 1)
- OGFR (opioid growth factor receptor)
- NPFF (neuropeptide FF-amide peptide precursor)
- WSCD1 (WSC domain sialate O sulfotransferase 1)
- VIPR1 (vasoactive intestinal peptide receptor 1)
- CABYR (calcium binding tyrosine phosphorylation regulated)
- NCR2 (natural cytotoxicity triggering receptor 2)
- A4GALT (alpha 1,4-galactosyltransferase (P1PK blood group))
- CCNJL (cyclin J like)
- AJAP1 (adherens junctions associated protein 1)
- AKAP13 (A-kinase anchoring protein 13)
- CDC25C (cell division cycle 25C)
- SLA (Src like adaptor)
- KREMEN2 (kringle containing transmembrane protein 2)
- MAST2 (microtubule associated serine/threonine kinase 2)
- NOX5 (NADPH oxidase 5)
- SMCP (sperm mitochondria associated cysteine rich protein)
- TNFAIP2 (TNF alpha induced protein 2)
- PATZ1 (POZ/BTB and AT hook containing zinc finger 1)
- ZFP64 (ZFP64 zinc finger protein)
- PTGIS (prostaglandin I2 synthase)
- MLLT10 (MLLT10 histone lysine methyltransferase DOT1L cofactor)
- COL5A2 (collagen type V alpha 2 chain)
- PRB3 (proline rich protein BstNI subfamily 3)
- MDM2 (MDM2 proto-oncogene)
- ZNF358 (zinc finger protein 358)
- VAV2 (vav guanine nucleotide exchange factor 2)
- TNFRSF14 (TNF receptor superfamily member 14)
- DDR1-DT (DDR1 divergent transcript)
- FCGR2C (Fc gamma receptor IIc (gene/pseudogene))
- CLIP2 (CAP-Gly domain containing linker protein 2)
- RPS3A (ribosomal protein S3A)
- PDK2 (pyruvate dehydrogenase kinase 2)
- RAB3IL1 (RAB3A interacting protein like 1)
- KCNMA1 (potassium calcium-activated channel subfamily M alpha 1)
- BCAT1 (branched chain amino acid transaminase 1)
- RND1 (Rho family GTPase 1)
- CACNA1H (calcium voltage-gated channel subunit alpha1 H)
- RAB3B (RAB3B, member RAS oncogene family)
- MYL4 (myosin light chain 4)
- MPP2 (MAGUK p55 scaffold protein 2)
- CSF1R (colony stimulating factor 1 receptor)
- DTX2P1-UPK3BP1-PMS2P11 (DTX2P1-UPK3BP1-PMS2P11 readthrough, transcribed pseudogene)
- RRAGD (Ras related GTP binding D)
- FEZ2 (fasciculation and elongation protein zeta 2)
- WIPF1 (WAS/WASL interacting protein family member 1)
- NHLH2 (nescient helix-loop-helix 2)
- SERGEF (secretion regulating guanine nucleotide exchange factor)
- PGR (progesterone receptor)
- CLCN6 (Cl-/H+ antiporter 6)
- GRK4 (G protein-coupled receptor kinase 4)
- FUT2 (fucosyltransferase 2 (H blood group))
- ICA1 (islet cell autoantigen 1)
- PLLP (plasmolipin)
- CRTC1 (CREB regulated transcription coactivator 1)
- UBOX5 (U-box domain containing 5)
- BCL6 (BCL6 transcription repressor)
- LLGL1 (LLGL scribble cell polarity complex component 1)
- PRICKLE3 (prickle planar cell polarity protein 3)
- SPRR1A (small proline rich protein 1A)
- ZNF230 (zinc finger protein 230)
- PRKG2 (protein kinase cGMP-dependent 2)
- TRIM10 (tripartite motif containing 10)
- FGL1 (fibrinogen like 1)
- GBP1 (guanylate binding protein 1)
- SLC6A20 (solute carrier family 6 member 20)
- CD83 (CD83 molecule)
- C1QB (complement C1q B chain)

Decreased expression (100):
PIGQ ZC3H12A SERPINE2 RUSC2 SOCS6 CD302 OTUB2 KDM8 FRK C21orf91 ABCF3 ANXA2P3 C6orf47 SPSB1 GALK1 STIM1 STON1 ZNF480 ABHD17B FKBP14 SP1 STX5 TRIM25 PARPBP ERCC4
INF2 PLCB3 FSTL3 DVL1 ADGRE5 LAMB1 ZNF652 IFT70A IRF7 GSTM2 SLC44A1 CSTA ENTPD7 CTAGE9 CTDNEP1 EAF2 TET3 GEMIN8 GNL1 EPB41L5 MAB21L4 H2AC18 RPL10L PLA2G4C CIRSR
LSM14B LZTS3 MINDY1 XRCC3 IGFBP6 HNRNPA3P1 SLC29A3 LINC03124 CXADR DYRK3 OPA3 CYP1A1 SUN2 RNF126P1 LINS1 CNGB3 ABHD18 MCC GNB1L ADAP2 FLNC ZNF606 CRELD1 FAAP24 GLCE
SCAI LOC202181 CCDC186 VWA1 IDI2-AS1 ITGA3 SLC38A12 RNF170 H2AC17 SLC20A2 POPDC3 ECHDC2 CORT LOC390998 VGF XRCC2 UNC119 PGPEP1 ZNF510 CLDN15 TNFSF9 TNKS2 SLC25A21 WDR76 PIM1
